LJP005 MCF7 3H-ruxolitinib-10
Homo sapiens, Enrichr library LINCS L1000 Chem Pert

Set type: genes differentially expressed after treatment with a drug or compound
Resource: https://clue.io/

Up-regulated or higher (63):
- BHLHE40 (basic helix-loop-helix family member e40)
- C4BPA (complement component 4 binding protein alpha)
- CASP10 (caspase 10)
- CCND2 (cyclin D2)
- CD59 (CD59 molecule (CD59 blood group))
- CD99 (CD99 molecule (Xg blood group))
- CFB (complement factor B)
- CHN1 (chimerin 1)
- CLEC2B (C-type lectin domain family 2 member B)
- CNPY3 (canopy FGF signaling regulator 3)
- COL13A1 (collagen type XIII alpha 1 chain)
- COL6A2 (collagen type VI alpha 2 chain)
- COX17 (cytochrome c oxidase copper chaperone COX17)
- CPD (carboxypeptidase D)
- CXCL14 (C-X-C motif chemokine ligand 14)
- CYP1A1 (cytochrome P450 family 1 subfamily A member 1)
- DACH1 (dachshund family transcription factor 1)
- DPT (dermatopontin)
- DSP (desmoplakin)
- EGR1 (early growth response 1)
- ELOVL5 (ELOVL fatty acid elongase 5)
- FASN (fatty acid synthase)
- FGFR1 (fibroblast growth factor receptor 1)
- FOSB (FosB proto-oncogene, AP-1 transcription factor subunit)
- GADD45B (growth arrest and DNA damage inducible beta)
- GREM1 (gremlin 1, DAN family BMP antagonist)
- H2BC5 (H2B clustered histone 5)
- HSP90AB1 (heat shock protein 90 alpha family class B member 1)
- ID1 (inhibitor of DNA binding 1)
- ID3 (inhibitor of DNA binding 3)
- IER3 (immediate early response 3)
- IFITM1 (interferon induced transmembrane protein 1)
- ITM2C (integral membrane protein 2C)
- KLF6 (KLF transcription factor 6)
- LAMP2 (lysosome associated membrane protein 2)
- LCN2 (lipocalin 2)
- LGALS1 (galectin 1)
- LRRC15 (leucine rich repeat containing 15)
- MAL (mal, T cell differentiation protein (MAL blood group))
- MLLT11 (MLLT11 transcription factor 7 cofactor)
- MSX1 (msh homeobox 1)
- PCK1 (phosphoenolpyruvate carboxykinase 1)
- PDGFRL (platelet derived growth factor receptor like)
- PECR (peroxisomal trans-2-enoyl-CoA reductase)
- PGK1 (phosphoglycerate kinase 1)
- PRDX2 (peroxiredoxin 2)
- PYCARD (PYD and CARD domain containing)
- RGCC (regulator of cell cycle)
- RGS1 (regulator of G protein signaling 1)
- RPL28 (ribosomal protein L28)
- SATB1 (SATB homeobox 1)
- SCD (stearoyl-CoA desaturase)
- SERPINF1 (serpin family F member 1)
- SFN (stratifin)
- SIK1 (salt inducible kinase 1)
- STK10 (serine/threonine kinase 10)
- TCIM (transcriptional and immune response regulator)
- TNFSF10 (TNF superfamily member 10)
- TNNT1 (troponin T1, slow skeletal type)
- TPBG (trophoblast glycoprotein)
- TPD52 (tumor protein D52)
- UBE2S (ubiquitin conjugating enzyme E2 S)
- XIST (X inactive specific transcript)

Down-regulated or lower (74):
RNMT LYZ NCK2 HDDC2 CD9 SLC7A1 EZH2 TNFRSF11B SERPINB5 CD200 TM4SF1 IL17RB GALNT3 DLK1 DHRS2 SYNE3 GPX7 TSPAN8 EFS CKB SNN CYTH1 JAG1 TSEN2 DCLK1
TIMM9 G0S2 APPBP2 GRIA2 POLE2 PSD3 KYNU SELENOP ZIC1 CDC42EP4 PLBD1 MBNL2 BTBD3 TXLNA SRC PDCD2 SLC24A3 CRYAB TMX4 ABCC3 SORBS3 S100A8 SCRG1 EED IL1R2
RGS2 PPBP SACM1L PARP2 CLIP1 RFC4 CDKN2A PF4 HOPX PIK3R1 RNASET2 CALML5 CD58 DDAH1 RBP1 F13A1 ZMYM2 ANK3 WSB2 TBP LRRC8B C7 KRT7 NFIB
